Set: 5255229-833
Species: Homo sapiens
Database: Harmonizome dataset CMAP Signatures of Differentially Expressed Genes for Small Molecules
Set type: small molecule perturbation
Association: gene-small molecule associations by differential expression of gene following small molecule perturbation
Measurement: gene expression by microarray

Increased expression (99):
- SPN (sialophorin)
- LTBP4 (latent transforming growth factor beta binding protein 4)
- TRIO (trio Rho guanine nucleotide exchange factor)
- CASP5 (caspase 5)
- SH3BP2 (SH3 domain binding protein 2)
- CCP110 (centriolar coiled-coil protein 110)
- MTHFR (methylenetetrahydrofolate reductase)
- SOX12 (SRY-box transcription factor 12)
- SIPA1 (signal-induced proliferation-associated 1)
- HPR (haptoglobin-related protein)
- NDUFA5 (NADH:ubiquinone oxidoreductase subunit A5)
- STYK1 (STY kinase 1)
- LRRC40 (leucine rich repeat containing 40)
- IDS (iduronate 2-sulfatase)
- NEAT1 (nuclear paraspeckle assembly transcript 1)
- LTC4S (leukotriene C4 synthase)
- CACYBP (calcyclin binding protein)
- SIM2 (SIM bHLH transcription factor 2)
- CAMK1 (calcium/calmodulin dependent protein kinase I)
- DIO2 (iodothyronine deiodinase 2)
- NF1 (neurofibromin 1)
- GRM8 (glutamate metabotropic receptor 8)
- LYRM9 (LYR motif containing 9)
- DLX2 (distal-less homeobox 2)
- MZT2B (mitotic spindle organizing protein 2B)
- ZNF76 (zinc finger protein 76)
- ERG28 (ergosterol biosynthesis 28 homolog)
- FLJ11292
- NAG18
- HCFC1 (host cell factor C1)
- IL1RN (interleukin 1 receptor antagonist)
- LAMP1 (lysosome associated membrane protein 1)
- TLE2 (TLE family member 2, transcriptional corepressor)
- TADA2A (transcriptional adaptor 2A)
- PAX8 (paired box 8)
- PSEN2 (presenilin 2)
- FLT4 (fms related receptor tyrosine kinase 4)
- ZNF407 (zinc finger protein 407)
- NLGN1 (neuroligin 1)
- TNFSF10 (TNF superfamily member 10)
- SAPCD1 (suppressor APC domain containing 1)
- PKD2L2 (polycystin 2 like 2, transient receptor potential cation channel)
- VIPR2 (vasoactive intestinal peptide receptor 2)
- PIK3R2 (phosphoinositide-3-kinase regulatory subunit 2)
- CTH (cystathionine gamma-lyase)
- CALCOCO1 (calcium binding and coiled-coil domain 1)
- POLH (DNA polymerase eta)
- NKX3-2 (NK3 homeobox 2)
- PHLDA1 (pleckstrin homology like domain family A member 1)
- ATPAF2 (ATP synthase mitochondrial F1 complex assembly factor 2)
- PFDN6 (prefoldin subunit 6)
- PHLDB1 (pleckstrin homology like domain family B member 1)
- SPTLC3 (serine palmitoyltransferase long chain base subunit 3)
- RNASEL (ribonuclease L)
- CPTP (ceramide-1-phosphate transfer protein)
- MAP1A (microtubule associated protein 1A)
- ONECUT2 (one cut homeobox 2)
- RYR2 (ryanodine receptor 2)
- MBL1P (mannose binding lectin 1, pseudogene)
- OGFR (opioid growth factor receptor)
- TASL (TLR adaptor interacting with endolysosomal SLC15A4)
- SMR3A (submaxillary gland androgen regulated protein 3A)
- CCDC198 (coiled-coil domain containing 198)
- TSC22D4 (TSC22 domain family member 4)
- PCSK6 (proprotein convertase subtilisin/kexin type 6)
- FER1L4 (fer-1 like family member 4 (pseudogene))
- AHCYL2 (adenosylhomocysteinase like 2)
- VASH2 (vasohibin 2)
- IL1R1 (interleukin 1 receptor type 1)
- USP27X (ubiquitin specific peptidase 27 X-linked)
- RAPSN (receptor associated protein of the synapse)
- TTLL5 (tubulin tyrosine ligase like 5)
- PIK3CD (phosphatidylinositol-4,5-bisphosphate 3-kinase catalytic subunit delta)
- IFT74 (intraflagellar transport 74)
- RIMS2 (regulating synaptic membrane exocytosis 2)
- ITSN1 (intersectin 1)
- PVT1 (Pvt1 oncogene)
- ABCG1 (ATP binding cassette subfamily G member 1)
- YY2 (YY2 transcription factor)
- ARHGEF4 (Rho guanine nucleotide exchange factor 4)
- RBL1 (RB transcriptional corepressor like 1)
- SRI (sorcin)
- NFX1 (nuclear transcription factor, X-box binding 1)
- PALM (paralemmin)
- UPF3A (UPF3A regulator of nonsense mediated mRNA decay)
- FBLN1 (fibulin 1)
- EVI5 (ecotropic viral integration site 5)
- GABBR2 (gamma-aminobutyric acid type B receptor subunit 2)
- PODXL2 (podocalyxin like 2)
- FNDC3A (fibronectin type III domain containing 3A)
- CXCL8 (C-X-C motif chemokine ligand 8)
- KIAA0485
- VAMP1 (vesicle associated membrane protein 1)
- TP53I11 (tumor protein p53 inducible protein 11)
- MARS1 (methionyl-tRNA synthetase 1)
- TMPRSS4 (transmembrane serine protease 4)
- OVGP1 (oviductal glycoprotein 1)
- EML2 (EMAP like 2)
- MIIP (migration and invasion inhibitory protein)

Decreased expression (97):
ABCC4, ABHD14A, ADGRE5, ALKBH4, ARHGEF6, ARRB1, ASH1L, ATP7B, B4GALT2, C1orf56, CCDC91, CDC42EP1, CDKN2AIP, CEP72, CFD, CLK4, CPSF7, CSTA, CTAGE9, CTSK, CUEDC1, DEPDC1, EHHADH, ERCC4, FA2H,
FBXL2, FBXO31, FCHO1, FGGY, FILIP1L, FOXRED2, FUT1, GAB2, GALK1, GPRASP1, GTPBP8, HLA-J, HOXC10, IRF2BP1, KAT2B, KCNS3, KIZ, MANSC1, MATK, MRPL44, MTCL1, MVD, NALF2, NFE2L3, NUBPL,
NUP42, P2RX4, PANK4, PNRC1, PODXL, PPP4R3B, PRICKLE3, PRKAB2, PRR7, PYCR3, REPS2, RPGR, RTL10, S100A4, SCYL2, SLC17A5, SLC25A40, SLC2A6, SLC41A3, SMPDL3B, SNHG3, SP1, SPIN1, SPSB1, SREK1IP1,
STARD5, STEEP1, SUPT3H, SUV39H2, TCTN2, TFAP4, THAP1, TMA16, TMPRSS3, TNFSF13, TRAPPC6A, TWF2, VAV1, VCPIP1, VEGFB, ZNF273, ZNF329, ZNF574, ZNF586, ZNF813, ZNHIT2, ZSCAN31
